Organism: Homo sapiens
Source: Enrichr library LINCS L1000 Chem Pert
Set type: genes differentially expressed after treatment with a drug or compound
Resource: https://clue.io/

Up-regulated or higher (57):
- CMAS (cytidine monophosphate N-acetylneuraminic acid synthetase)
- KRT84 (keratin 84)
- IFNA21 (interferon alpha 21)
- DCAF11 (DDB1 and CUL4 associated factor 11)
- CDKN2D (cyclin dependent kinase inhibitor 2D)
- CRB1 (crumbs cell polarity complex component 1)
- IL6ST (interleukin 6 cytokine family signal transducer)
- RFC5 (replication factor C subunit 5)
- AVP (arginine vasopressin)
- TEX264 (testis expressed 264, ER-phagy receptor)
- IQGAP1 (IQ motif containing GTPase activating protein 1)
- CASP10 (caspase 10)
- AURKA (aurora kinase A)
- PKP3 (plakophilin 3)
- AZU1 (azurocidin 1)
- SASH3 (SAM and SH3 domain containing 3)
- PLS1 (plastin 1)
- AK2 (adenylate kinase 2)
- NPBWR2 (neuropeptides B and W receptor 2)
- BNC2 (basonuclin zinc finger protein 2)
- NFIL3 (nuclear factor, interleukin 3 regulated)
- ATN1 (atrophin 1)
- RPL18 (ribosomal protein L18)
- CLEC16A (C-type lectin domain containing 16A)
- DAG1 (dystroglycan 1)
- CREB1 (cAMP responsive element binding protein 1)
- NPY (neuropeptide Y)
- KRT10 (keratin 10)
- PNMA2 (PNMA family member 2)
- ACTL7A (actin like 7A)
- PTGDR (prostaglandin D2 receptor)
- ADCY9 (adenylate cyclase 9)
- AASS (aminoadipate-semialdehyde synthase)
- WASHC3 (WASH complex subunit 3)
- AKT1 (AKT serine/threonine kinase 1)
- CALM1 (calmodulin 1)
- PRG4 (proteoglycan 4)
- CYP39A1 (cytochrome P450 family 39 subfamily A member 1)
- CARD10 (caspase recruitment domain family member 10)
- FERMT2 (FERM domain containing kindlin 2)
- CEP85 (centrosomal protein 85)
- ACAT2 (acetyl-CoA acetyltransferase 2)
- APOE (apolipoprotein E)
- ATP2C1 (ATPase secretory pathway Ca2+ transporting 1)
- BMP1 (bone morphogenetic protein 1)
- IDH2 (isocitrate dehydrogenase (NADP(+)) 2)
- ARID5B (AT-rich interaction domain 5B)
- PKIG (cAMP-dependent protein kinase inhibitor gamma)
- EPS8 (EGFR pathway substrate 8, signaling adaptor)
- CCDC144A (coiled-coil domain containing 144A)
- TBC1D1 (TBC1 domain family member 1)
- LMF2 (lipase maturation factor 2)
- CBLL1 (Cbl proto-oncogene like 1)
- CCHCR1 (coiled-coil alpha-helical rod protein 1)
- CDC45 (cell division cycle 45)
- HEMK1 (HemK methyltransferase 1, mitochondrial release factors N(5)-glutamine)
- PSMA7 (proteasome 20S subunit alpha 7)

Down-regulated or lower (72):
ABCG1, ADAM5, ADRB2, AMH, ANK2, ANKEF1, ANKRD27, ANKRD36BP2, APOE, ATM, BAD, C1orf54, C2CD2, CAPN2, CD47, CHMP6, CIB2, CNGB3, CTTN, DAXX, DEGS1, DENR, DICER1, DOCK6, DPP6,
DRD3, DYRK2, EFCAB14, ESRRA, FERMT2, FGF2, FLNB, FRAT2, GABRG2, GFI1B, GNA11, GPATCH3, GPR25, HMBS, HMGCR, HROB, IARS2, IGFBP2, IMPDH1, ITGB5, JMJD6, KIF14, KIFBP, LYRM1, MMP1,
MSH6, MYL9, NIBAN1, NOLC1, NPC1, OXCT1, PAICS, PIP4K2B, PRB1, PRKACA, PSME2, PSMG1, PUM2, RITA1, RPN1, SMC4, STAT5B, TFDP1, TMEM109, UBE3B, ZMIZ1, ZMYM2

Gene set: CPC006 VCAP 24H-l-690,488-10.0
